Organism: Homo sapiens
Source: CM4AI KOLF21J CRISPRi Gene Perturbation Atlas, Harmonizome

Up-regulated genes (234):
TTC36, C5orf47, SHCBP1L, SPRR2F, C19orf25, UNC93A, C17orf78, PSKH2, SMC6, PAPOLB, PCDHA3, VEGFD, GRXCR2, IQCF1, AQP6, SLC25A19, PRSS57, LRTM2, SLCO1C1, COA7, C1orf52, CPLX4, PRICKLE4, ASTL, RNF126,
ASCL1, PRPF38B, DMRT2, PPP1R12C, TGM1, C13orf42, CYP4V2, SPINT4, TTLL8, TRIM10, CD68, ITGB3, PAX3, HBZ, LMOD3, SPMIP11, GFAP, PLEKHS1, THSD8, NOTCH2NLB, SERPINB1, MMP24, TLCD3A, MYH6, MLC1,
TMEM235, RPS11, SULT1C2, PIGG, ASB4, TNFSF15, GPR149, SERPINA11, POU4F1, CST7, TFAP2A, ZNF267, TSPAN13, OCM, AOC1, CDKN2B, NPIPA7, RYR2, CD34, GPM6B, ENTPD8, HNF4A, FAM90A26, QTRT1, FGF21,
DNAAF19, KCNA1, NEK3, SMIM22, OIT3, OR13A1, MGP, ADAMTSL5, PTCRA, TRIM75, SET, HSPA5, NUTM2F, ARL13A, PROK1, ASCL3, ZNF551, ANKRD35, GJB1, LRRC32, SLFN5, CD300LF, TCEA3, TNFRSF19, CYP4A11,
MEP1B, STEAP3, AGMO, FRMD3, KLRB1, ADAM29, ZNF562, C11orf16, MCOLN1, ANP32E, ACTR3C, CGB2, ABCA6, SLC5A12, GRN, APOBEC1, CDCP2, LY6G6D, TAF7L, PHOX2A, BNIP1, DRC5, SLC26A9, RNF152, CAPSL,
CD69, AQP11, SLC9C2, CYP4X1, MOSPD3, CHRND, ALOXE3, THSD1, PARN, LPIN1, NPC2, MUC6, SLC45A2, ACKR2, GZMM, TMC2, KIRREL3, TUBA3E, CD8A, ACOD1, GNAT3, UNC119B, RSAD2, RAPSN, STMN4,
KCNK15, CCDC71, XAF1, HBM, CLRN1, AGTR1, AVP, WNT16, GABRG2, SOWAHB, RASAL3, TBX20, ASCL5, MAN2B1, SPATA46, SEPTIN10, OR52E4, KRT17, SLC6A12, ATXN1L, GRP, LRRC70, GRIA2, SCTR, PSAPL1,
DKC1, SOST, LMOD2, SLC12A1, ARL14EPL, COL6A3, MUC13, PPBP, APOL6, CMTM3, PRSS41, TSPAN19, GCAT, TMIGD1, SULT2A1, IGFL4, KCNK3, VCX3A, UQCR11, ANXA13, DDX53, CBLN3, TCP11, OC90, SMIM10L1,
ZNF850, GABRA6, LANCL3, ZNF648, ZNF541, SH3BGRL2, GRIFIN, SSTR1, SLC2A2, ZNF324B, SLC22A14, HNF1B, KNG1, OTUB1, SPDYE3, CHAF1A, TEKT1, KBTBD7, COL28A1, PON1, ECM1, TBXA2R, RAD1, SOWAHA, FPR1,
SPMIP1, TRRAP, TBC1D28, OR13G1, FGF16, PPP1R3G, SLC7A9, H2BW1, RD3

Silenced gene: RNF44
